Gene list: Repressor Snai2 Impairs Retinoic GSE126332 1
Species: Homo sapiens
Database: Enrichr library RNAseq Automatic GEO Signatures Human
Study: GSE126332
Set type: genes differentially expressed between conditions of a GEO RNA-seq study

Up-regulated or higher (250):
NCAN, PPP1R16B, CELF2, BRINP2, BMP7, ESRRG, NSG1, ACTL6B, CHRDL1, SPTBN1, PEG10, INA, NMNAT2, FEZ1, CELF3, COLEC11, PPM1L, UNC79, CACNA1B, LHFPL2, NMU, MTA3, SERTM1, CACNG2, NRSN1,
CD200, PAK3, RPH3A, B3GAT1, DDAH1, BACH2, PLCH2, RPS6KA2, TMEM178B, GOLGA7B, OLFM1, DPP10, CLMP, RNF152, CYFIP2, KIF5C, ADAMTS1, NRCAM, KCNH2, FOXN4, SGK1, OPRM1, GRM8, NCAM1, BRSK2,
IGLON5, ATP2B2, CDH4, ZNF662, CELF4, RAB11FIP4, ATP6V1E2, ABHD2, RIMS4, KIF21B, ATP1A3, ABCB1, NPY, SVOP, VGF, OLFM3, CRACD, KIDINS220, TOX2, MAGI1, CPLX1, SRRM4, PDE7B, SCN3B, NEFL,
CADPS, SRRM3, UNC13A, MEGF9, KIF1A, NFASC, UNC80, PNMA2, EGR1, CXCR4, XKR7, GRK3, ZDHHC15, SNAP25, RUNDC3A, PLD5, RAB3C, ST8SIA3, DCX, GRAMD1B, NALF2, MAGED1, MMP24, PRNP, GABRB3,
EPHA10, TSSC2, PPP2R2C, CPLX2, MYT1L, FSTL5, ELAVL3, NSG2, LSAMP, NAP1L5, PTPRN2, CELF5, WSCD2, IQSEC3, KIF3C, ZNF423, DUSP6, SFMBT2, ATP1B1, CAMK2N1, FGF14, CNTN2, PAX5, NYAP2, NAPB,
TNFRSF19, RHOBTB3, ID4, SLC6A2, KCNK9, DPYSL5, NEFM, APBA1, PLEKHA7, SHANK2, PGBD5, CUX2, PHF21B, NECTIN1, BSN, NTNG2, MAP2, STARD13, MAP6, KIAA1614, FRMD4A, NAT16, PROX1, MAPRE3, HID1,
TNFRSF10B, ST6GALNAC5, SYN1, AP3B2, PARP6, DUSP4, CHRNB2, SPOCK2, BMP2, ELMO1, SCG3, ACHE, TNFAIP6, SLC6A11, CLVS1, NRXN2, CTNNA2, CACNG4, ASNS, DISP3, SIPA1L1, LHFPL4, TRIB2, TBC1D30, FOXP1,
FAM13A, NEFH, ADI1, LAPTM4A, POU4F2, ATCAY, MYO16, MARCHF11, KIF21A, NCR3LG1, AFF3, BASP1, CDKN2A, FHOD3, SOCS5, TUBB4A, ANK1, TMOD1, ST8SIA2, GAREM1, GALNT14, JPH3, GPR158, SOBP, PHACTR1,
SNCB, CNTN4, PNMA3, SNAP91, NRXN1, ARC, MAPK4, SV2C, AMER3, SYK, CDC42EP3, MAPT, TBXT, ASTN1, TMEM179, KCNH1, MANEAL, SULT4A1, SEPTIN6, GDAP1L1, TAGLN3, CRMP1, RP11-738O11.13, APLP1, SLC7A14,
RTN1, GRIK5, NOVA2, RIMS2, SHANK1, MARCHF4, HK1, UNC5D, SPTBN4, SEZ6L2, HPCAL1, DNAJC6, PLCXD3, SHMT2, PRKCA, ALK, DNMT3A, RORB, KCNC3, GAP43, NNAT, SEZ6L, PHYHIPL, SEZ6, GNG4

Down-regulated or lower (250):
S100A11, WWC2, SERINC2, GDF6, MXRA8, S1PR3, TRIL, EVC2, NID2, SERPINE2, SIX5, MAPRE2, AHNAK, LTB4R, NOTCH3, SAMD11, CRABP2, MMP15, SPARC, FBF1, LEPR, RGS13, PLCB1, KCNC4, PRRX2,
ITPKB, LZTS1, ZCCHC24, SMAD6, CDH24, RARG, TMEM63A, ADAMTS7P3, CBLN4, CNN2, NYNRIN, AOPEP, LRRN4, JDP2, MFAP4, TSPAN4, RHBG, IFT57, ELK3, BRME1, PMP22, PKN3, ZNF185, DAAM2, PHLDB2,
GLI1, FRMD4B, STK26, VSIG10, MRC2, GJA1, LRRN3, MAP3K5, PALMD, AQP1, ZSCAN18, GABBR1, MAMSTR, TXNIP, SYNM, VASH1, ROBO2, FN1, BLMH, EMILIN2, IGDCC3, FBXW8, MYCN, TPM1, TGFB3,
FXYD6, LAMA1, GPR37, TBX2, MDFI, MYLK, NFIA, SEMA3F, CDC42BPG, PDZRN3, HOXD11, GPC6, COL16A1, BCL2L12, KIF1C, PDLIM3, GREM2, SPSB4, AC254944.1, TRIM5, EFEMP2, KLF7, AMOT, ARHGAP28, CCDC3,
HOXD10, PGF, SSC5D, ITPR3, C1QL4, BCL11A, SNAI1, TLN2, GLI2, ATXN1, ATOH8, CCDC102A, DACH1, TNS2, VOPP1, SYT2, IL11RA, IGF2, ROBO1, NGFR, CDC42EP4, APH1B, ACVRL1, TRIM14, ANXA2,
ALDH1A3, BCL9L, ADAMTS4, PRICKLE1, C2CD4C, SYPL1, PRPH, CD44, FGFR1, SLITRK6, NXN, NANOS1, C1QTNF6, HRK, CDCA7L, EFHD2, ENC1, MYH15, P2RX5, LRRC3, TCF7L1, PTCH1, BAZ1A, CMTM3, TNNT1,
DIO3, WWC3, DLC1, GXYLT2, DUSP22, NR3C1, AJUBA, EMP2, LTBP1, GAS1, SUSD2, FZD1, CORO2A, ST6GAL1, CD9, ROR2, PIAS3, SORL1, PEAR1, SLC35D3, CDON, STX7, SCARA3, VWA1, COL6A6,
TCF7L2, CHSY1, KCNG1, DLK1, LOXL2, TRHDE, LSP1, PALM3, MIR1915HG, CACNA1D, SMCO4, BST1, NEDD4, WNT5A, EFNA4, ARHGAP6, ANKRD33B, TUBB6, CLMN, IGSF10, PDE10A, MAOA, CD37, HEY1, MAP3K6,
ELF4, KRT10-AS1, IL20RA, COL1A1, INSM2, NFATC4, LHFPL6, DQX1, GPC3, SIRPA, PAXIP1, SPRING1, NDNF, SLC44A3-AS1, CELSR1, TAGLN2, HTR3B, HTR3A, RBPMS, LRRTM1, KANK2, AFAP1L1, RSU1, CITED1, SHISA3,
INS-IGF2, RHBDF1, EPHB4, CPED1, CDYL, SEMA3A, PDLIM5, MYO1C, CD109, NRP2, PKP2, CD248, PTPRE, SERPING1, ARHGAP29, GRIN2D, SSTR2, HEG1, MYRF, RRAS, FRZB, C14orf180, FBXO8, EHBP1L1, SKP2
